Set: CPC016 A375 6H-caffeic acid phenethyl ester-10.0
Species: Homo sapiens
Database: Enrichr library LINCS L1000 Chem Pert
Set type: genes differentially expressed after treatment with a drug or compound
Resource: https://clue.io/

Up-regulated or higher (13):
- ADCY2 (adenylate cyclase 2)
- ARHGAP25 (Rho GTPase activating protein 25)
- BCR (BCR activator of RhoGEF and GTPase)
- C5 (complement C5)
- CCL25 (C-C motif chemokine ligand 25)
- CROCC (ciliary rootlet coiled-coil, rootletin)
- DICER1 (dicer 1, ribonuclease III)
- HLTF (helicase like transcription factor)
- MNAT1 (MNAT1 component of CDK activating kinase)
- NRG1 (neuregulin 1)
- PDHX (pyruvate dehydrogenase complex component X)
- PTK2B (protein tyrosine kinase 2 beta)
- RAB11B (RAB11B, member RAS oncogene family)

Down-regulated or lower (10):
- ABCC6 (ATP binding cassette subfamily C member 6)
- TANC2 (tetratricopeptide repeat, ankyrin repeat and coiled-coil containing 2)
- ARHGDIA (Rho GDP dissociation inhibitor alpha)
- ECEL1 (endothelin converting enzyme like 1)
- CDK10 (cyclin dependent kinase 10)
- DNTTIP2 (deoxynucleotidyltransferase terminal interacting protein 2)
- HUS1 (HUS1 checkpoint clamp component)
- AMDHD2 (amidohydrolase domain containing 2)
- ABCC8 (ATP binding cassette subfamily C member 8)
- TALDO1 (transaldolase 1)
